Compound: isocorydine
Species: Homo sapiens
Database: DSigDB
Evidence: expression signature from Connectivity Map microarrays

Down in PC3 cells (4):
- KAT6A (lysine acetyltransferase 6A)
- LINC00273 (long independently transcribed non-coding RNA 273)
- ASPH (aspartate beta-hydroxylase)
- DSC2 (desmocollin 2)

Up in PC3 cells (1):
IFI6
